# CPC007 A375 24H-ncgc00183260-01-10.0

Organism: Homo sapiens
Source: Enrichr library LINCS L1000 Chem Pert
Set type: genes differentially expressed after treatment with a drug or compound
Resource: https://clue.io/

Up-regulated or higher (52):
ADD3, ADH5, AFF1, AGPAT1, ALDH3A2, AMDHD2, AOX1, APC2, ASAP2, ASMT, ASRGL1, BTF3P11, C2CD5, CA14, CASP1, CCL5, CD81, CEP76, CEP85, CLN3, DHTKD1, DMWD, DNASE2, EHMT1, ERAP1,
FLJ42627, GHR, GJB3, GSN, HDC, IL22RA1, INTS9, ITGA8, JPT2, LGR5, MAP2K2, MEIS3P1, NCR1, NCR3, NPHP4, PLP1, PLS3, PTK2B, RNMT, SIGLEC8, SLC27A3, SPICE1, XK, XPNPEP2, ZNF821,
ZNF862, ZWILCH

Down-regulated or lower (29):
ACAD8, ADRA1A, ALDH3B1, ATF7IP, ATRX, BEND5, CD320, CD40, COL10A1, CRLF1, GAA, H2BC8, HADHA, HRC, HSPA13, IDH1, IFT74, IL16, ITGA2B, KCNK7, KEAP1, KLK8, MTHFD2, NPEPL1, PCM1,
PPARD, PPP2R5A, RBKS, SPATA6
